Organism: Homo sapiens
Source: Enrichr library LINCS L1000 Chem Pert
Set type: genes differentially expressed after treatment with a drug or compound
Resource: https://clue.io/

Up-regulated or higher (16):
- GNL3L (G protein nucleolar 3 like)
- ITIH4 (inter-alpha-trypsin inhibitor heavy chain 4)
- ART3 (ADP-ribosyltransferase 3 (inactive))
- ATP2B4 (ATPase plasma membrane Ca2+ transporting 4)
- CA14 (carbonic anhydrase 14)
- CLCNKB (chloride voltage-gated channel Kb)
- SLC29A1 (solute carrier family 29 member 1 (Augustine blood group))
- APEH (acylaminoacyl-peptide hydrolase)
- FGA (fibrinogen alpha chain)
- BEX4 (brain expressed X-linked 4)
- ATP11B (ATPase phospholipid transporting 11B (putative))
- TCF12 (transcription factor 12)
- ASCL1 (achaete-scute family bHLH transcription factor 1)
- ASMTL (acetylserotonin O-methyltransferase like)
- TP53BP2 (tumor protein p53 binding protein 2)
- IL21R (interleukin 21 receptor)

Down-regulated or lower (60):
- PRKAR1B (protein kinase cAMP-dependent type I regulatory subunit beta)
- MNAT1 (MNAT1 component of CDK activating kinase)
- AMIGO2 (adhesion molecule with Ig like domain 2)
- BLVRA (biliverdin reductase A)
- FOSL1 (FOS like 1, AP-1 transcription factor subunit)
- GPX1 (glutathione peroxidase 1)
- ATP6V1C1 (ATPase H+ transporting V1 subunit C1)
- CYP51A1 (cytochrome P450 family 51 subfamily A member 1)
- ARID1A (AT-rich interaction domain 1A)
- TPD52L2 (TPD52 like 2)
- DRD1 (dopamine receptor D1)
- ECPAS (Ecm29 proteasome adaptor and scaffold)
- FOXG1 (forkhead box G1)
- DGCR6L (DiGeorge syndrome critical region gene 6 like)
- ADM (adrenomedullin)
- ABCA2 (ATP binding cassette subfamily A member 2)
- CCDC15 (coiled-coil domain containing 15)
- ERG (ETS transcription factor ERG)
- TMEM109 (transmembrane protein 109)
- ABCG1 (ATP binding cassette subfamily G member 1)
- PLXND1 (plexin D1)
- CCDC81 (coiled-coil domain containing 81)
- ASMT (acetylserotonin O-methyltransferase)
- PIN1 (peptidylprolyl cis/trans isomerase, NIMA-interacting 1)
- BTBD3 (BTB domain containing 3)
- CMPK1 (cytidine/uridine monophosphate kinase 1)
- CCDC25 (coiled-coil domain containing 25)
- FUBP1 (far upstream element binding protein 1)
- CPNE3 (copine 3)
- RAB27A (RAB27A, member RAS oncogene family)
- SLC14A2 (solute carrier family 14 member 2)
- HMBS (hydroxymethylbilane synthase)
- SMARCA4 (SWI/SNF related BAF chromatin remodeling complex subunit ATPase 4)
- IKBKB (inhibitor of nuclear factor kappa B kinase subunit beta)
- CNMD (chondromodulin)
- CCHCR1 (coiled-coil alpha-helical rod protein 1)
- ITCH (itchy E3 ubiquitin protein ligase)
- CHRNG (cholinergic receptor nicotinic gamma subunit)
- DOCK6 (dedicator of cytokinesis 6)
- MAPKAPK5 (MAPK activated protein kinase 5)
- AGPAT1 (1-acylglycerol-3-phosphate O-acyltransferase 1)
- IMPDH1 (inosine monophosphate dehydrogenase 1)
- NOTCH1 (notch receptor 1)
- ACVR1 (activin A receptor type 1)
- CDK19 (cyclin dependent kinase 19)
- DSCR4 (Down syndrome critical region 4)
- PYGL (glycogen phosphorylase L)
- PRKACA (protein kinase cAMP-activated catalytic subunit alpha)
- HMGCR (3-hydroxy-3-methylglutaryl-CoA reductase)
- MRPS16 (mitochondrial ribosomal protein S16)
- ANK2 (ankyrin 2)
- GABBR2 (gamma-aminobutyric acid type B receptor subunit 2)
- MTCL1 (microtubule crosslinking factor 1)
- POLE2 (DNA polymerase epsilon 2, accessory subunit)
- AKAP13 (A-kinase anchoring protein 13)
- EPOR (erythropoietin receptor)
- RAI14 (retinoic acid induced 14)
- CALM1 (calmodulin 1)
- CSTF1 (cleavage stimulation factor subunit 1)
- DMWD (DM1 locus, WD repeat containing)

Gene list: CPC016 SKB 24H-dipropyl-5ct-10.0
